# debrisoquine-6688

Organism: Homo sapiens
Source: Harmonizome dataset CMAP Signatures of Differentially Expressed Genes for Small Molecules
Set type: small molecule perturbation
Association: gene-small molecule associations by differential expression of gene following small molecule perturbation
Measurement: gene expression by microarray

Increased expression (98):
ACOT11, ADAM8, ADARB1, ALDOB, AP1S1, ARHGAP26, ARR3, ATP2B4, ATXN2L, BAX, CACNA2D1, CCDC85C, CDC25C, CEP135, CFHR4, CHRNA9, CNGB3, CNOT4, CSTF2T, CTSF, DRD2, EFNA3, EHMT1, ETS1, ETV6,
FAIM2, FAM234B, FGFR1, GLP1R, GRIN1, GTPBP1, H2AX, HAPLN1, HAUS5, HEG1, HEMK1, HIPK3, IGF2BP3, IL33, JUND, KLK12, KMT2A, LEF1, LIPG, LRRC2, LRTM1, LSS, LTBP4, MDM4, MIER2,
MINDY1, MINDY2, MMP14, MRM1, MYCN, NBEAL2, NEK9, NIPSNAP3B, NRP2, PATZ1, PBOV1, PDGFRA, PHF14, PHF7, PIP5K1A, PLK4, PPIL2, PPP3R1, PPP5C, PRKG2, PXN, RAB31, RALGPS2, RAPGEFL1, SIGLEC8,
SKP2, SLC15A2, SLC6A9, SLC9A7, SMG1, SRSF5, TBC1D5, TMED7, TMEM156, TNKS2, TRD, TRPC5, UTRN, VHL, YTHDC2, YWHAE, ZC3H11A, ZMYND8, ZNF24, ZNF287, ZNF428, ZNF783, ZSCAN32

Decreased expression (97):
CPED1, CRISPLD2, CEMIP, ARHGEF28, MRPL41, CRYBA2, CHRDL1, SLC18A2, HOXC5, DDN, MRPL52, AURKC, RAG2, PTGS2, ZNF205, CSF1R, CHPF, TSC22D4, GNG4, BCL2L10, DNAH17, ZBTB22, KRT31, UBQLN4, SPINK5,
OR7E47P, IDI2-AS1, GRAMD1C, PCDHA9, PPP1R2C, PODXL2, PRDM14, ZNF197, PDK4, XDH, B3GALT4, LYL1, CDH7, FLT4, SGK2, KIRREL1, PARM1, DENND2D, KLC2, ZC2HC1C, PAIP2B, GEMIN8, SLC3A1, PRSS22, H3C11,
CA11, ROM1, PRF1, DEPTOR, WDR62, KRT9, MCC, RAPSN, LSM14B, TUBA4B, PCDH12, CEMP1, CLDN11, COX6A2, ARMCX4, LYPD3, IER3IP1, CCDC186, A4GALT, NPM3, MTSS2, XYLT2, BEX1, ADAM2, ST3GAL5,
TMEM132A, FMO4, PEX26, FKBP1B, IL36RN, SCIN, ABCG2, CES3, DTX2, FKBP10, IL1RAPL2, H2AC18, TMSB15A, PDE6B, CLCN6, LOC100287590, PARP8, H2AC15, TCEAL2, C1orf54, GSTA3, ZNF253
